# KISS1R knockdown 96h HA1E

Organism: Homo sapiens
Source: Enrichr library L1000 Kinase and GPCR Perturbations
Set type: genes differentially expressed after knockdown, knockout, mutation or overexpression of the named gene
Resource: https://clue.io/

Up-regulated or higher (300):
RPL27, TRBC2, NOX5, MINAR1, RIT2, IRGC, CCT7, FTCD, FOXJ3, ZNF43, CELA2A, ZNF675, DARS1, MOG, ZNF287, NOP14-AS1, SLC5A12, SAA3P, LDAF1, ASGR1, GPR135, HARS2, QTRT1, MEP1B, TMEM144,
WDR25, TRIM48, NYX, IBTK, OPN1SW, VPS53, NMRK2, RBM26, DNPH1, WDR43, GJA9, TSSC4, HOXB6, DIO3, WDR5B, POU6F2, FOXE3, ARHGAP35, CD53, CYLC2, PHEX, CHRNB3, RRS1, EEA1, GPX5,
LOC100093698, IREB2, PNLIPRP1, AKAP7, RPE65, FOXL1, RPS2P45, SPAG11B, ADAMTS6, FFAR3, KIAA0087, CTAGE11P, DNAJC15, TBC1D30, GART, PIK3R3, KIAA0586, COG2, NLE1, MYH15, ARSD, DKFZP547G183, DKC1, RADX, SLC25A31,
MORC1, RARS2, MLNR, GP6, GPR25, DNAJB9, SEC61A1, SCYL3, ZNF221, MAPKAPK5-AS1, ZNF234, ZNF45, ZNF442, CASP2, MAPK13, HSP90B1, ETV6, NEUROD4, SYNJ1, SLC5A1, PLAAT1, TRGV5, DLGAP2, EDA, CRYBA4,
SSX5, PCDHGA11, TTLL5, TOX3, LOC100130331, C19orf73, ITGB8, NUCLEOLIN, PRIM2, CCT8L2, P2RY10, FAM53C, TSC2, HOXB9, PGAP1, NUP160, KLHL21, LGALS13, NR4A3, SOX30, EIF2B5, KHDC4, SUV39H2, SYN3, MCF2,
TAF7L, USP46, DPH5, RPL39, ZCCHC4, NME7, PROX1, CMAHP, AFG2B, PACSIN3, CAND1, NECAB2, ERP44, KLHL26, OBI1, YY2, MRM3, NSUN7, SMCHD1, MRPL20, FLJ20712, ALX4, TSSK1B, OPA1, MAGEA8,
NPR1, KRT32, CUZD1, SNX17, POLG, CSTA, PHACTR1, ZNF550, TAS2R3, POLR3E, PSG1, OR3A1, LOC284244, ZC3H3, LOC100131298, KLF17P1, CASP8AP2, CPA1, SMPD3, CRIP1, KLHL25, UBE2D2, SEC14L3, INPP5B, LPL,
DDX28, FAM184A, TRPC5, CALR, HGH1, HCG4, UTP18, SPATA1, ARMC7, ZFY, CATSPERB, SLC35C1, PPAN, CRYGB, IGFBP3, DEFB126, FAM106A, CUL3, LY6G6E, CEBPZ, KLF10, RPL5, TAF4, KPNA1, REG1B,
KLHL12, CDK5RAP1, ISL1, PCDHGA9, TXNRD3, GNAT3, ZFP69B, POP1, PCDHA10, AURKAIP1, SPACA1, EDC3, CYLC1, TARBP1, MAGEA6, GIPR, PRKAA2, PSPN, ARL4C, TAS2R8, GABRQ, RPL6, B3GALT1, DAZL, SDK2,
HTR4, POLR2J4, PRDX2, ARPC5, ASNSD1, DYRK3, LYVE1, ADAM18, JMJD4, FEM1B, LAS1L, NKTR, TNP2, FAM204A, CCNT2, CDKN2B, RNF17, MSH4, CPNE7, SPG11, H2BC11, TNPO2, TMPRSS6, ZIC4, MRPS11,
ZXDC, EPYC, TEP1, CDH22, ATP8B3, R3HDM1, DIMT1, LFNG, HTR1D, ANGEL2, LATS1, CENPA, DNASE2B, MAST2, IER5, ASAP1, RAB3GAP1, KCTD3, LDHAL6B, CDC14A, HS3ST3B1, SFRP5, R3HCC1L, EXOSC4, HSD17B8,
LIPF, GADD45GIP1, SEMA3A, CSTF2T, MTAP, PAICS, GLI2, INHA, RPL23A, TBX4, RINT1, PCDHGC3, TNNI3K, HCRTR1, TTC12, GNB1L, NPBWR2, INSL6, PHF24, CLN6, GPR63, PUS1, LPAR4, TAPT1, RBBP9

Down-regulated or lower (300):
AAK1, ABO, ACADVL, ACHE, ACO2, ACP5, ACTR1A, ADAM19, ADAM20, ADARB1, ADCYAP1R1, ADORA1, ADPGK, AGFG1, AKR1C3, AKR1C4, ALDOAP2, ANKMY1, APBA1, APOBEC3F, APTX, AQP6, ARHGEF28, ARSB, ATAD3A,
ATG14, ATOSB, ATP2C1, ATP5PF, ATP9A, AVPR2, B3GAT1, BCL2, BEX4, BGN, BIN3, BMP4, BMP8B, BTRC, C2CD5, C6orf47, CA10, CARS1, CASQ2, CBX5, CCDC25, CCND3, CD58, CDKL2, CDKN2A-AS1,
CENPE, CFAP410, CHRD, CHRNA10, CHRNE, CHST8, CIZ1, CLEC1B, CLSTN3, CNGA1, CNTN2, COG4, CPN1, CPNE6, CRACDL, CRH, CROCC, CSK, CSN1S1, CST8, CTF1, CTIF, CUL7, CWC25, CYP2W1,
DAB2, DDAH1, DENND6B, DGCR11, DHRS12, DHX16, DNAJA4, DNAJB12, DNAJB14, DOHH, DOLPP1, DSCAM, ECM1, ELAVL3, ENG, EPB41L1, ERC2-IT1, ESPN, ETAA1, EVPL, EXD2, FAM66D, FCN2, FIS1, FLJ21369,
FLRT1, FMO6P, FOLR2, FOXP3, FSCN1, GABRG3, GATB, GCAT, GCGR, GJA1, GLP1R, GNAI2, GOLPH3L, GPR45, GTF2A2, GTF2F1, HAB1, HCN2, HELZ, HERC1, HGC6.3, HIF3A, HLA-A, HLA-C, HLA-DRB6,
HTR6, IBA57, IDS, IFT54, IGF1R, IGFBP7, IKZF3, INTS3, IQSEC2, ITGAE, ITGB5, ITIH5, ITSN2, JPT2, KCNA10, KCNA5, KCNA6, KCNC3, KCNQ1DN, KCTD7, KEL, KHNYN, KIAA0232, KIAA0513, KIFC3,
KSR1, LARS2, LAX1, LENEP, LIM2, LINC00652, LINC01565, LMCD1, LOC100507630, LOC729164, LOC79999, LOC80054, LORICRIN, LRCH1, LUM, MAN2A2, MAPK11, MCF2L-AS1, MED20, MGC12488, MMP24, MMP25, MMP7, MPPED1, MTCL1,
MTSS2, MUC1, MUL1, MXD1, MYO1D, MYO6, N4BP3, NAP1L4, NCLN, NFS1, NHLH1, NPDC1, NPPA, NRF1, NUDT13, ODR4, OR10H1, OR1F2P, OR51E2, OSM, OTOF, PACS2, PAFAH1B2, PARP3, PARVB,
PBLD, PCNA, PCYOX1, PDE9A, PEF1, PEG10, PER1, PEX16, PFDN1, PHAF1, PHF1, PHF20L1, PHLDB1, PIGF, PIKFYVE, PLEKHO2, PLOD3, PLXDC1, PPA2, PPARD, PPIC, PPME1, PPP2R3A, PRR16, PRSS53,
PSME3IP1, PTGDR, QTMAN, RAB2A, RAB3A, RAB6A, RALYL, RAPGEF5, RFK, RGS14, RHO, RPP30, RRAS, SCAF11, SCGB2A1, SCN2B, SEMA4F, SEMA4G, SENP7, SERINC1, SGSH, SH2B2, SHBG, SIRT5, SLC13A4,
SLC19A2, SLC44A1, SLC4A1, SLC5A4, SLC67A1, SLC7A10, SMAD6, SMC1A, SNAPC2, SNRNP70, SOD3, SORBS2, SOX5, SPTLC1, SPTLC2, ST7L, SUCLG2, SYDE1, TACR3, TBC1D22B, TBX5, TBX6, TBXAS1, TCF3, TFAM,
TGM2, THRB, TLX1, TMED7, TMEM127, TPRA1, TPSD1, TRAIP, TRIM46, TSC22D4, TSPAN4, TSPY1, UNC93B1, USP19, WIPI2, WRN, WWP2, YIPF5, ZBTB17, ZMIZ1, ZNF212, ZNF335, ZNF460, ZNF528, ZNRD2
